Organism: Homo sapiens
Source: Harmonizome dataset Carcinogenome Chemical Perturbation Carcinogenicity Signatures
Set type: small molecule perturbation
Association: gene-small molecule perturbation associations by differential expression of gene following small molecule perturbation
Measurement: gene expression by L1000 assay

Increased expression (22):
DYRK3, CNRIP1, HMOX1, ATP11B, CCDC92, NPDC1, TIPARP, SLC25A13, INPP4B, COMP, ZNF589, IL1B, PSMB10, MLLT11, CENPE, DACT1, SERPINH1, TXNRD1, TXNL4B, ABHD4, CAPN1, TIMM22

Decreased expression (12):
- KIF14 (kinesin family member 14)
- HMG20B (high mobility group 20B)
- DERA (deoxyribose-phosphate aldolase)
- TEX10 (testis expressed 10)
- RGS2 (regulator of G protein signaling 2)
- THAP11 (THAP domain containing 11)
- TM9SF2 (transmembrane 9 superfamily member 2)
- KDM3A (lysine demethylase 3A)
- PTTG1IP (PTTG1 interacting protein)
- RDX (radixin)
- ALDOC (aldolase, fructose-bisphosphate C)
- TSTD2 (thiosulfate sulfurtransferase like domain containing 2)

Gene list: CRCGN015_MCF10A.WT.HP_24H:A09
potassium 1h-indol-3-yl sulfate 11.59 um perturbation at 24 h in MCF10A.WT.HP (Carcinogenome)
